# LJP006 HS578T 3H-CGP-60474-0.04

Organism: Homo sapiens
Source: Enrichr library LINCS L1000 Chem Pert
Set type: genes differentially expressed after treatment with a drug or compound
Resource: https://clue.io/

Up-regulated or higher (44):
CYBB, LYZ, LPL, TFPI2, COMP, ITIH5, IFI6, RPL31, GSN, FHL1, NMU, CCPG1, PRKCI, COL3A1, LYRM1, GALNT12, CAV2, TIMP3, AKR1C2, PRKAR1A, NT5E, CPE, GLG1, DMBT1, IL6ST,
FBLN1, SULT1C2, PRKAR2B, CEACAM6, ARL3, LTBP1, STEAP1, RTN3, MYO1B, EIF5A, AP3S1, OLFM4, AKR1C1, ITGAV, COG5, TBC1D9, ANXA5, DDX17, MAOA

Down-regulated or lower (115):
- ADAMTS1 (ADAM metallopeptidase with thrombospondin type 1 motif 1)
- ADM (adrenomedullin)
- AHR (aryl hydrocarbon receptor)
- AMD1 (adenosylmethionine decarboxylase 1)
- ARL4C (ARF like GTPase 4C)
- ATF3 (activating transcription factor 3)
- BAMBI (BMP and activin membrane bound inhibitor)
- BCL10 (BCL10 immune signaling adaptor)
- BCL6 (BCL6 transcription repressor)
- BCOR (BCL6 corepressor)
- CBR3 (carbonyl reductase 3)
- CCNE2 (cyclin E2)
- CCNF (cyclin F)
- CDCA4 (cell division cycle associated 4)
- CDKN2AIP (CDKN2A interacting protein)
- CEBPB (CCAAT enhancer binding protein beta)
- CKS2 (CDC28 protein kinase regulatory subunit 2)
- CLP1 (cleavage factor polyribonucleotide kinase subunit 1)
- CRIP1 (cysteine rich protein 1)
- CXADR (CXADR cell adhesion molecule)
- DDIT4 (DNA damage inducible transcript 4)
- DDX3Y (DEAD-box helicase 3 Y-linked)
- DEPP1 (DEPP autophagy regulator 1)
- DNAJB1 (DnaJ heat shock protein family (Hsp40) member B1)
- DSP (desmoplakin)
- DUSP2 (dual specificity phosphatase 2)
- DUSP6 (dual specificity phosphatase 6)
- EDN1 (endothelin 1)
- EFNA1 (ephrin A1)
- ETS2 (ETS proto-oncogene 2, transcription factor)
- FASTKD5 (FASTK mitochondrial RNA regulator 5)
- FEM1B (fem-1 homolog B)
- FOSL1 (FOS like 1, AP-1 transcription factor subunit)
- FOXG1 (forkhead box G1)
- GADD45A (growth arrest and DNA damage inducible alpha)
- GADD45B (growth arrest and DNA damage inducible beta)
- H2AX (H2A.X variant histone)
- HERPUD1 (homocysteine inducible ER protein with ubiquitin like domain 1)
- HES1 (hes family bHLH transcription factor 1)
- HILPDA (hypoxia inducible lipid droplet associated)
- HMOX1 (heme oxygenase 1)
- ID1 (inhibitor of DNA binding 1)
- ID2 (inhibitor of DNA binding 2)
- IER2 (immediate early response 2)
- IER3 (immediate early response 3)
- IER5 (immediate early response 5)
- INSIG1 (insulin induced gene 1)
- JMJD6 (jumonji domain containing 6, arginine demethylase and lysine hydroxylase)
- JUN (Jun proto-oncogene, AP-1 transcription factor subunit)
- JUNB (JunB proto-oncogene, AP-1 transcription factor subunit)
- KAT6A (lysine acetyltransferase 6A)
- KBTBD2 (kelch repeat and BTB domain containing 2)
- KDM3A (lysine demethylase 3A)
- KDM5D (lysine demethylase 5D)
- KLF10 (KLF transcription factor 10)
- KLF6 (KLF transcription factor 6)
- KLHL9 (kelch like family member 9)
- KRT14 (keratin 14)
- KRT5 (keratin 5)
- KRT6B (keratin 6B)
- LDLR (low density lipoprotein receptor)
- MAD2L1BP (MAD2L1 binding protein)
- MAFB (MAF bZIP transcription factor B)
- MAFF (MAF bZIP transcription factor F)
- MAP7 (microtubule associated protein 7)
- MAT2A (methionine adenosyltransferase 2A)
- MCL1 (MCL1 apoptosis regulator, BCL2 family member)
- MED17 (mediator complex subunit 17)
- MRPL15 (mitochondrial ribosomal protein L15)
- MTERF3 (mitochondrial transcription termination factor 3)
- MUC5B (mucin 5B, oligomeric mucus/gel-forming)
- MYC (MYC proto-oncogene, bHLH transcription factor)
- NFIL3 (nuclear factor, interleukin 3 regulated)
- NFKBIA (NFKB inhibitor alpha)
- NOP56 (NOP56 ribonucleoprotein)
- NXT1 (nuclear transport factor 2 like export factor 1)
- PHLDA2 (pleckstrin homology like domain family A member 2)
- PLK2 (polo like kinase 2)
- POLR1C (RNA polymerase I and III subunit C)
- PPIF (peptidylprolyl isomerase F)
- PROM1 (prominin 1)
- PUF60 (poly(U) binding splicing factor 60)
- RAB2A (RAB2A, member RAS oncogene family)
- RBM15 (RNA binding motif protein 15)
- RPP38 (ribonuclease P/MRP subunit p38)
- RRS1 (regulator of ribosome synthesis 1)
- RSRC2 (arginine and serine rich coiled-coil 2)
- SCGB2A1 (secretoglobin family 2A member 1)
- SERTAD2 (SERTA domain containing 2)
- SGK1 (serum/glucocorticoid regulated kinase 1)
- SIK1 (salt inducible kinase 1)
- SINHCAF (SIN3-HDAC complex associated factor)
- SLC19A2 (solute carrier family 19 member 2)
- SLC20A1 (solute carrier family 20 member 1)
- SLC38A2 (solute carrier family 38 member 2)
- SLPI (secretory leukocyte peptidase inhibitor)
- SNAI2 (snail family transcriptional repressor 2)
- SNRPE (small nuclear ribonucleoprotein polypeptide E)
- SOCS6 (suppressor of cytokine signaling 6)
- TBCC (tubulin folding cofactor C)
- TBX3 (T-box transcription factor 3)
- TFAP2C (transcription factor AP-2 gamma)
- TGFBR3 (transforming growth factor beta receptor 3)
- TGIF1 (TGFB induced factor homeobox 1)
- TIPARP (TCDD inducible poly(ADP-ribose) polymerase)
- TMEM70 (transmembrane protein 70)
- TNFRSF21 (TNF receptor superfamily member 21)
- TSC22D2 (TSC22 domain family member 2)
- TXN (thioredoxin)
- VEGFA (vascular endothelial growth factor A)
- WEE1 (WEE1 G2 checkpoint kinase)
- XBP1 (X-box binding protein 1)
- ZFP36 (ZFP36 zinc finger CCCH-type)
- ZFP36L2 (ZFP36 like 2 zinc finger CCCH-type)
- ZNF217 (zinc finger protein 217)
